Organism: Homo sapiens
Source: Harmonizome dataset CMAP Signatures of Differentially Expressed Genes for Small Molecules
Set type: small molecule perturbation
Association: gene-small molecule associations by differential expression of gene following small molecule perturbation
Measurement: gene expression by microarray

Increased expression (98):
- ABCA7 (ATP binding cassette subfamily A member 7)
- ABHD2 (abhydrolase domain containing 2, acylglycerol lipase)
- ACTA2 (actin alpha 2, smooth muscle)
- ADCY6 (adenylate cyclase 6)
- ALDH3B2 (aldehyde dehydrogenase 3 family member B2)
- APOL6 (apolipoprotein L6)
- APOLD1 (apolipoprotein L domain containing 1)
- ARHGEF38 (Rho guanine nucleotide exchange factor 38)
- ATP9A (ATPase phospholipid transporting 9A)
- BLZF1 (basic leucine zipper nuclear factor 1)
- CA5B (carbonic anhydrase 5B)
- CFAP45 (cilia and flagella associated protein 45)
- CLCN7 (Cl-/H+ antiporter 7)
- CLN6 (CLN6 transmembrane ER protein)
- CNKSR1 (connector enhancer of kinase suppressor of Ras 1)
- COQ7 (coenzyme Q7, hydroxylase)
- CPNE7 (copine 7)
- CREB3L1 (cAMP responsive element binding protein 3 like 1)
- CRTC1 (CREB regulated transcription coactivator 1)
- CRYBG2 (crystallin beta-gamma domain containing 2)
- CSN3 (casein kappa)
- CSPP1 (centrosome and spindle pole associated protein 1)
- CTTN (cortactin)
- DLGAP4 (DLG associated protein 4)
- DNAJA4 (DnaJ heat shock protein family (Hsp40) member A4)
- DYRK2 (dual specificity tyrosine phosphorylation regulated kinase 2)
- EHBP1L1 (EH domain binding protein 1 like 1)
- ELK3 (ETS transcription factor ELK3)
- EPB41L1 (erythrocyte membrane protein band 4.1 like 1)
- FAM13A (family with sequence similarity 13 member A)
- FCAR (Fc alpha receptor)
- FKBP10 (FKBP prolyl isomerase 10)
- GARNL3 (GTPase activating Rap/RanGAP domain like 3)
- GATA3 (GATA binding protein 3)
- GLDC (glycine decarboxylase)
- GPD2 (glycerol-3-phosphate dehydrogenase 2)
- GPR107 (G protein-coupled receptor 107)
- GRK5 (G protein-coupled receptor kinase 5)
- GRM4 (glutamate metabotropic receptor 4)
- HCFC1 (host cell factor C1)
- HECW1 (HECT, C2 and WW domain containing E3 ubiquitin protein ligase 1)
- HMOX2 (heme oxygenase 2)
- HNRNPU (heterogeneous nuclear ribonucleoprotein U)
- HOXC10 (homeobox C10)
- HSPA6 (heat shock protein family A (Hsp70) member 6)
- IFT122 (intraflagellar transport 122)
- IGHG1 (immunoglobulin heavy constant gamma 1 (G1m marker))
- IL27RA (interleukin 27 receptor subunit alpha)
- KAZALD1 (Kazal type serine peptidase inhibitor domain 1)
- KCNS1 (potassium voltage-gated channel modifier subfamily S member 1)
- KHK (ketohexokinase)
- KISS1 (KiSS-1 metastasis suppressor)
- LAMC2 (laminin subunit gamma 2)
- LOC100131532 (uncharacterized LOC100131532)
- LYL1 (LYL1 basic helix-loop-helix family member)
- MAP2K7 (mitogen-activated protein kinase kinase 7)
- MFGE8 (milk fat globule EGF and factor V/VIII domain containing)
- MRPS12 (mitochondrial ribosomal protein S12)
- MRTFA (myocardin related transcription factor A)
- MST1L (macrophage stimulating 1 like (pseudogene))
- MUC3B (mucin 3B, cell surface associated)
- MYCNOS (MYCN opposite strand)
- MYL4 (myosin light chain 4)
- NAB2 (NGFI-A binding protein 2)
- NADK (NAD kinase)
- NPTXR (neuronal pentraxin receptor)
- NR2E3 (nuclear receptor subfamily 2 group E member 3)
- NUFIP1 (nuclear FMR1 interacting protein 1)
- NUMA1 (nuclear mitotic apparatus protein 1)
- PLD1 (phospholipase D1)
- PLK3 (polo like kinase 3)
- POFUT1 (protein O-fucosyltransferase 1)
- PRAF2 (PRA1 domain family member 2)
- PRDX2 (peroxiredoxin 2)
- PSKH1 (protein serine kinase H1)
- REST (RE1 silencing transcription factor)
- RPS6KA2 (ribosomal protein S6 kinase A2)
- SENP6 (SUMO specific peptidase 6)
- SIDT2 (SID1 transmembrane family member 2)
- SLC48A1 (solute carrier family 48 member 1)
- SS18 (SS18 subunit of BAF chromatin remodeling complex)
- STBD1 (starch binding domain 1)
- TADA2A (transcriptional adaptor 2A)
- TBXA2R (thromboxane A2 receptor)
- TGFB1 (transforming growth factor beta 1)
- TMEM161A (transmembrane protein 161A)
- TSC22D2 (TSC22 domain family member 2)
- TUBGCP2 (tubulin gamma complex component 2)
- UBOX5 (U-box domain containing 5)
- USB1 (U6 snRNA biogenesis phosphodiesterase 1)
- VAMP1 (vesicle associated membrane protein 1)
- VAMP2 (vesicle associated membrane protein 2)
- VWA1 (von Willebrand factor A domain containing 1)
- XIAP (X-linked inhibitor of apoptosis)
- XRCC4 (X-ray repair cross complementing 4)
- ZFP36L2 (ZFP36 like 2 zinc finger CCCH-type)
- ZNF44 (zinc finger protein 44)
- ZNF444 (zinc finger protein 444)

Decreased expression (99):
ACSL4, ACTR3B, ACVR2A, AFAP1, ANKZF1, ARL15, BAMBI, BBS7, BOLA1, BPGM, C1QTNF1, CDC37L1, CDH3, CHAC1, CHKB, CLEC2B, CLK2, CRELD1, CUL9, CYP26B1, CYP27B1, DAPP1, DEAF1, ELOVL4, ERN2,
EXOC5, F3, FBXL7, FGD6, FUZ, GNA13, GPR39, GTF3C5, H2BC4, H3C2, HOXA4, HPS6, ISYNA1, KCNMB3, KDM5C, KLK5, KRT75, MAGEH1, MCM3, MEIS1, MNX1, MUTYH, MYBBP1A, NCAPH, NEDD4,
NFS1, NID2, NXPE3, OR7E156P, PCYT2, PDGFD, PDK1, PDZD2, PHLDA3, PIAS3, PLEKHM2, POLR2J2, POMT2, PROSER1, PRPH, PTGFR, RAB4B, RAC3, RAD54L2, RASA2, RASSF1, REEP4, RHBDF2, RNF170, SCD5,
SECISBP2, SH3BGR, SIX1, SLC25A40, SLC43A1, SLC46A3, SPEG, SRBD1, SUN2, SYTL2, TBC1D12, TBL1XR1, TCF7L1, TLN1, TM7SF2, TPST2, TSPAN1, TTC31, TUBA3C, UVRAG, VPS39, WNT7A, ZNF33B, ZNF571

Gene set: tubocurarine chloride-6351
